HOXB7 (DataSet_03_127)
Homo sapiens, KnockTF

Method: differential expression after knockdown or knockout of a transcription factor or cofactor; direction is not given

Most changed genes, in the source's order (500):
AGR3, FGF13, SCUBE2, UGDH, IFI44, MAT2A, HOXB7, SOD2, RNF208, PREX1, IFI44L, EID2B, HMCN1, MUC1, NCEH1, TRIM16, SRSF6, SYBU, MBOAT1, SOX11, PHGDH, PARP12, PSMB8, ASCL1, ANKHD1,
C6orf136, KLF4, NUPR1, USP18, RBM4, OAS2, MICB, XAF1, ERP27, CMPK2, IFIT3, PIAS3, LGALS3BP, IFI27, E2F5, SELL, AGR2, C6orf141, RNF166, SAMD9, CDCA7L, MEN1, TSHZ1, KATNIP, CARM1,
STRADB, SLC16A6, TMEM39B, CAV1, SAC3D1, MYPOP, ABL1, C1orf226, PDCD1, SCT, KAT2B, CA2, TRAPPC5, CHRAC1, STRN4, IFITM1, PSAT1, CEACAM6, SF3A3, STT3A, GBP3, SLC25A1, IFIT1, USP35, YPEL3,
ADAMTS16, COL3A1, STK11IP, OAS3, PCDHA10, SIDT1, SERTAD3, C2CD4C, ZBTB26, FOXA3, NUP43, RPN1, SYTL1, TBC1D28, C14orf132, TRMT6, ZNF778, S100A9, CALCR, KRT6A, ATG9A, COXFA4L3, DEXI, MSMB, GGA3,
H1-10, FZD6, PHYH, ANXA1, CNOT3, SKA1, SHFL, H2BC21, BCAS1, BSG, MEGF6, NKG7, UNC13B, RPL27A, FBLN5, SLC12A2, TTC7B, KIF14, UGT2B15, ZBTB2, TCAP, SOX9, LAMP3, EIF2S3, WDR53,
BTBD2, NHSL3, TMCO1, ACVR1, PPIL4, DHRS3, RAVER1, SPEN, VTCN1, BNIPL, C3orf22, HECTD3, RET, GYS1, ZBTB6, CCDC92, BST2, SNRNP40, CLEC2L, CASKIN2, GRINA, KCTD21, TCF15, PSMB9, ADD3,
LGR6, IL23A, AGPAT1, VRTN, ACTL9, WBP2, DNM1, NFKBIZ, PTDSS1, CTSO, RCN1, NMI, DEFB1, TMEM45A, PHF12, RAB9B, LIMS2, NR2F2, HSH2D, NPEPPS, COBL, RAB2B, IRF7, PMS2P2, FNDC11,
TMEM160, OAS1, ZDHHC7, VSIG4, LILRP2, HCP5, CYP2W1, ZNHIT1, LPCAT1, TBC1D10B, ARNT2, HSP90B1, EML1, MAP4K2, ZNFX1, REM1, IRX5, HAMP, SYT1, GBF1, ZNF669, MYH13, SULF1, RALGDS, RPS6KA1,
ZNF703, FHL1, NRGN, PSENEN, FUT5, SYNPO2, LACRT, C2CD2, LIF, HESX1, BMP2, PPP1R13L, GAL, POM121C, CTRL, DDX19B, CLSTN1, SLC68A1, SP5, LGALS1, MISO1, HOXC6, KLK11, LDAF1, CYFIP2,
TCF19, B4GALT5, SF3A1, CDCA2, ABHD15, HINT3, CEMP1, TFF3, TSGA13, FBXL8, PLEKHM2, LENG8, PI4KA, PDZK1, GLTPD2, LAMC2, RELN, ATP13A2, RAMP3, TSPOAP1, IRF2, FAM110A, PPRC1, RBM15, AMD1,
LRRC3, SLC22A4, ABCD1, PPM1E, PRPH, VEGFB, NEK10, EVL, SCAF1, MDK, SASH1, TPSD1, RGS17, PRSS53, CFD, NXT1, KCTD13, NFKBIL1, HERC6, ZP1, RAI2, CRISP3, NOTCH3, ZMYM1, RAB31,
BAX, ZNF512B, PARP9, SLTM, SP110, CHD3, SEC16A, ACAP3, DMRTA1, SLC16A14, FOXJ1, UPK3A, EIF2AK1, RIPK4, FAM99B, RAD9A, SLITRK6, BTNL2, CAPN9, RBM10, WFDC10B, SLC41A1, CPXM1, ZNF436, RHBDF2,
UPF3A, ACTN4, ICAM5, GRB14, MED22, CARTPT, CRISPLD1, DVL1, EGR2, CDC25B, KRT81, CFC1, ANO8, EXOSC4, CRYBA2, VAV3, ASF1B, LOC283335, PBX3, ARHGAP32, CBX4, SLC35A4, MAPKAPK2, FAM174B, DUS1L,
TMEM91, TRAPPC6A, PLXND1, SNAP29, POLR1G, TACC3, BARX1, RAD23A, TMPRSS4, ATAD3C, S100A16, KCNN4, DNAAF5, FAM3D, ABO, ZNF484, PRDX5, SRD5A1, SLC16A1, FKBP10, UBASH3A, LOC91450, GPR32, NT5M, GPT2,
H4C11, HNRNPL, AQP5, PGBD4, COL17A1, PTGFRN, LTK, RNF123, GTF2H2B, PACS1, ADAMTS19, VPS13B, CRYM, LONRF2, SIRT1, HEATR5A, PHTF1, SIPA1L2, IGSF9, TBC1D30, BLTP2, HSD17B2, SPECC1L, ASAP1, DORIP1,
TMPRSS11E, TMEM86B, DIP2C, RNF151, SLC44A2, LGALS9, MYADM, ALDH3A1, CTSG, CLSTN2, VIPR1, RGL2, ZNF366, TEKT2, ENO2, ITGA3, FOXP4, SHMT2, DBIL5P, ESPL1, EYA2, C9orf78, TRAPPC6B, CNTF, ULBP1,
FRAT1, MOCS3, COX5B, CTNND2, EEF1D, OIP5, RHOBTB3, SMARCC2, CMTM5, ASGR2, NAGS, RSPH6A, POU5F1P3, HSD17B6, RHCG, KCNQ2, CLIP2, FRK, FGF8, PSKH2, EMD, PCP4, CHRM2, TP53INP2, PELP1,
UQCC6, SRRD, MLXIP, KCTD9, MGAT1, ASNS, FKBP1B, DBNDD1, LOC200772, FTO, PNPLA4, RPS11, RPL10L, RELB, KCTD3, MGRN1, PI4KB, TUBA1A, COMP, TOX2, OGFRL1, ZNF296, ZNF692, KLKB1, PLPPR2,
KRABD2, NKAP, PTOV1, DISP2, ANKLE1, TBC1D13, NKX6-1, TPD52, PLEC, FOXM1, TRIM22, TNNT1, SHISA5, ALG10, SPAG1, NOTUM, PCYOX1L, TMEM106C, PRR12, ARB2A, BCL6, SERPINE1, OR2A4, FKRP, DAPK3,
PRPF40B, PTPRH, DLG4, SNAI1, MEIG1, AKT1S1, SPN, FBXW4P1, MAP3K14, KHDC1L, SERPINA5, HTT, CDC7, MYADML2, CPE, ZNF346, NR1H3, ADGRA1, ARRDC3, ANKRD27, PINX1, GPS2, CRYBB1, C12orf57, SLC6A8
